Organism: Mus musculus (genes given as human orthologs)
Source: Harmonizome dataset RummaGEO Gene Perturbation Signatures
Set type: gene perturbation
Association: gene-gene perturbation associations by differential expression of genes across RNA-seq samples from NCBI GEO
Measurement: gene expression by RNA-seq

Increased expression (49):
OSTN, TCEAL3, MEST, MB, VLDLR, UBL4A, SUSD1, MYLK4, LRRC49, PMEL, CRYZ, KLHL25, ASCL3, PMVK, C9orf50, FADS1, ZNF496, FOXR2, KAT5, SPATA24, HRC, CFAP68, ANGPTL1, APOF, APOOL,
SLC6A1, MGARP, OTOF, SNX6, MEP1A, ATP1B2, NTAN1, H2AZ2, FGF21, POU3F1, UROD, CHRM2, POU2F2, MAP7D3, AKR1A1, TRAF2, TNFRSF14, FAM221A, RABL2B, LINC02268, RP9, CCRL2, FAXDC2, GNG2

Decreased expression (40):
- ABHD4 (abhydrolase domain containing 4, N-acyl phospholipase B)
- AGA (aspartylglucosaminidase)
- ALKBH8 (alkB homolog 8, tRNA methyltransferase)
- CDC42BPG (CDC42 binding protein kinase gamma)
- CDIPT (CDP-diacylglycerol--inositol 3-phosphatidyltransferase)
- CEP250 (centrosomal protein 250)
- CLDN18 (claudin 18)
- CORO6 (coronin 6)
- CPT1C (carnitine palmitoyltransferase 1C)
- CRYBG3 (crystallin beta-gamma domain containing 3)
- DNMT3L (DNA methyltransferase 3 like)
- DPP8 (dipeptidyl peptidase 8)
- ENC1 (ectodermal-neural cortex 1)
- FAM199X (family with sequence similarity 199, X-linked)
- FHDC1 (FH2 domain containing 1)
- FIBCD1 (fibrinogen C domain containing 1)
- FOLR2 (folate receptor beta)
- HOMER3 (homer scaffold protein 3)
- KIF1C (kinesin family member 1C)
- LMBRD2 (LMBR1 domain containing 2)
- LTBP1 (latent transforming growth factor beta binding protein 1)
- MAP3K21 (mitogen-activated protein kinase kinase kinase 21)
- MAP3K6 (mitogen-activated protein kinase kinase kinase 6)
- MAP6 (microtubule associated protein 6)
- NAA30 (N-alpha-acetyltransferase 30, NatC catalytic subunit)
- NHLRC2 (NHL repeat containing 2)
- NUP98 (nucleoporin 98 and 96 precursor)
- PON2 (paraoxonase 2)
- PTK2B (protein tyrosine kinase 2 beta)
- RIPK2 (receptor interacting serine/threonine kinase 2)
- RNF152 (ring finger protein 152)
- SMG7 (SMG7 nonsense mediated mRNA decay factor)
- SNTG1 (syntrophin gamma 1)
- TMEM217B (transmembrane protein 217B)
- TNFRSF13B (TNF receptor superfamily member 13B)
- TSPEAR (thrombospondin type laminin G domain and EAR repeats)
- UGGT1 (UDP-glucose glycoprotein glucosyltransferase 1)
- UTS2B (urotensin 2B)
- ZFPM1 (zinc finger protein, FOG family member 1)
- ZNF800 (zinc finger protein 800)

Gene list: GSE165647_6_v_7_cry2_mouse
sample cry2 low density âx80x93 biological replicate mefs /variation stable overexpression c myc wt 150 cells/well mouse embryonic fibroblasts vs sample cry2 d325h high density âx80x93 biological replicate mefs /variation stable overexpression c myc 500 cells/well mouse embryonic fibroblasts (RummaGEO, )
Study: GSE165647
Link: https://rummageo.com/term-search?q=GSE165647
